# Down-regulated Genes In Striatum Of 2 Mon HD Q175 Mice Vs Q20 PMID26900923

Organism: Mus musculus
Source: Enrichr library HDSigDB Mouse 2021
Set type: gene signatures collected for Huntington's disease research
Resource: https://www.hdinhd.org/

Genes (55):
- Slc4a11 (solute carrier family 4, sodium bicarbonate transporter-like, member 11)
- Myo7b (myosin VIIB)
- Wnt4 (WNT family member 4)
- Cga (glycoprotein hormones, alpha subunit)
- Arpp21 (cyclic AMP-regulated phosphoprotein, 21)
- Neto2 (neuropilin (NRP) and tolloid (TLL)-like 2)
- Sln (sarcolipin)
- Kcnh4 (potassium voltage-gated channel, subfamily H (eag-related), member 4)
- Rasl10a (RAS-like, family 10, member A)
- Id4 (inhibitor of DNA binding 4)
- Cnr1 (cannabinoid receptor 1)
- Pwwp2b (PWWP domain containing 2B)
- Mas1 (MAS1 proto-oncogene, G protein-coupled receptor)
- Rbp4 (retinol binding protein 4, plasma)
- Ankrd35 (ankyrin repeat domain 35)
- Gpd1 (glycerol-3-phosphate dehydrogenase 1 (soluble))
- Fgf3 (fibroblast growth factor 3)
- Sohlh1 (spermatogenesis and oogenesis specific basic helix-loop-helix 1)
- Pomc (pro-opiomelanocortin-alpha)
- St8sia3 (ST8 alpha-N-acetyl-neuraminide alpha-2,8-sialyltransferase 3)
- Clspn (claspin)
- Dgat2l6 (diacylglycerol O-acyltransferase 2-like 6)
- Plk5 (polo like kinase 5)
- Abi3bp (ABI family member 3 binding protein)
- Enpp5 (ectonucleotide pyrophosphatase/phosphodiesterase 5)
- Prl (prolactin)
- Nrn1l (neuritin 1-like)
- Cacnb3 (calcium channel, voltage-dependent, beta 3 subunit)
- Fndc9 (fibronectin type III domain containing 9)
- Ddit4l (DNA-damage-inducible transcript 4-like)
- Odf4 (outer dense fiber of sperm tails 4)
- Gpr153 (G protein-coupled receptor 153)
- Spmap2 (sperm microtubule associated protein 2)
- Upb1 (ureidopropionase, beta)
- Atp6v1c2 (ATPase, H+ transporting, lysosomal V1 subunit C2)
- Tmem114 (transmembrane protein 114)
- Sec14l3 (SEC14-like lipid binding 3)
- Gipc2 (GIPC PDZ domain containing family, member 2)
- Penk (preproenkephalin)
- Spata21 (spermatogenesis associated 21)
- Adora2a (adenosine A2a receptor)
- Traip (TRAF-interacting protein)
- Gpx6 (glutathione peroxidase 6)
- Pipox (pipecolic acid oxidase)
- Dbp (D site albumin promoter binding protein)
- Sbsn (suprabasin)
- Scn4b (sodium channel, type IV, beta)
- Il17rc (interleukin 17 receptor C)
- Ppp4r4 (protein phosphatase 4, regulatory subunit 4)
- Rgs4 (regulator of G-protein signaling 4)
- Krt9 (keratin 9)
- Phex (phosphate regulating endopeptidase homolog, X-linked)
- Rgs14 (regulator of G-protein signaling 14)
- Kcnab1 (potassium voltage-gated channel, shaker-related subfamily, beta member 1)
- Tmprss6 (transmembrane serine protease 6)

Study: PMID:26900923
